Organism: Homo sapiens
Source: Harmonizome dataset Carcinogenome Chemical Perturbation Carcinogenicity Signatures
Set type: small molecule perturbation
Association: gene-small molecule perturbation associations by differential expression of gene following small molecule perturbation
Measurement: gene expression by L1000 assay

Increased expression (118):
ADRB2, PLS1, JADE2, CHN1, KCNK1, TRAK2, NANOS3, E2F2, CCDC92, EPN2, ABCC5, AGL, MAP7, CXCL2, LCN2, CCL2, HERC6, NOTCH1, EAPP, DYRK3, NUDT9, EPHB2, CYCS, FZD7, ADGRE5,
IKBKE, GSTZ1, PPARG, CCNF, SFTPB, CFAP44, YTHDC1, SERTAD3, CARMIL1, BAD, PPP1R13B, PDCD1, YTHDF1, NFATC4, SEC22A, QSER1, CYP2A13, NYNRIN, CRNN, LYN, EPHA3, AMDHD2, PCDHB1, BCCIP, SMARCD2,
KCNH4, CYP2A6, GAGE1, ATAD3A, ACBD4, DEFB126, SH3TC1, NR3C1, CDC45, MUL1, TCF21, KIF18B, OVOL3, CDX4, RAB15, CT55, FOXF1, NDUFS6, FAT4, LOC124907090, ECHDC2, KIF26B, PRKCG, CER1, MAP3K20,
PPP1R3C, DIO3, ROS1, COL14A1, BCL2L10, TPSD1, HLA-DRA, HIC1, ATP7A, CNKSR1, PCDHGA11, EMD, PRDM8, ZBTB7B, STAP2, CELA2B, C2CD2, POLR2D, PCDHGA3, ALCAM, SAGE1, DCUN1D4, CCDC82, GPR39, PDZRN4,
SLC13A2, H4C7, FSCN2, DOCK1, SLC25A14, TBX4, TRIP10, ANKRD17, LHX5, FOXB1, SELENBP1, GRAMD4, KCNQ4, RPGRIP1L, TMEM267, GRB10, APOBEC3F, HAAO

Decreased expression (57):
HSD17B11, CCDC86, KDM3A, LDHD, IARS2, TLCD3A, PKIG, FAIM, ADI1, PCNA, CCNB2, PPP2R3C, UGDH, TMEM109, DSG2, COG7, ZW10, ITGB1BP1, DHRS7, RAI14, MAPK13, LYPLA1, TARBP1, RGS2, GOLT1B,
ALDH7A1, MRPS2, DNAJA3, RFC2, TOMM34, FOS, HMG20B, MYCBP, GNAS, MRPS15, MAGI1, LRRC41, PABPC4, MLST8, DUSP11, DDIT4, TAGLN3, PIGP, POLR3E, KRT2, YARS2, DNM1L, LYRM2, VPS51, RRAGC,
VAT1, PTCD3, SLC4A1AP, ZDHHC6, ID2, NCAPG2, PSMD6

Gene set: CRCGN014_HEPG2_24H:L01
2-chloroacetophenone 40.4 um perturbation at 24 h in HEPG2 (Carcinogenome)
